Organism: Homo sapiens
Source: Harmonizome dataset NIBR DRUG-seq U2OS MoA Box Gene Expression Profiles
Set type: drug perturbation
Association: gene-drug perturbation associations by differential expression of gene following drug perturbation
Measurement: gene expression by RNA-seq

Increased expression (146):
CDPF1 FDXR MYL2 PHPT1 GPX1 KRTAP2-3 KRT17 PHLDA3 SUGCT KRT34 FHL2 TSPO NECTIN4 HRNR CST3 GDF15 NNMT RPS27L CRYAB BAX C11orf24 CIB1 MT2A REXO2 S100A2
S100A6 PHLDA2 PLXNB2 TGM2 PARD6G SYTL3 LCE1C SMAGP CLTB SACK1H SDF2L1 PDLIM4 SHC1 LINC02762 HMOX2 MIMS2 PLK3 ATP6V0B C1orf122 MPG TRAF4 INKA2 SMIM29 SERTAD1 KRT15
FAAP20 NINJ1 GLRX GAMT CIAO2B LY6E KRT18 RHOF NDUFAF8 NUDT8 KISS1 B3GAT3 ETV4 CCL3 TIMP1 SPNS1 MT1E DDB2 TNFRSF14 GUK1 TPST1 CD70 LCE1E CSRP1 MFGE8
CENPX LGALS7B TOMM34 LAPTM5 IFITM2 RPS19 TP53I3 YIF1A CD82 ISG15 FST SDC1 TMEM160 IFITM3 BBC3 CDIP1 SERPINE1 PHC2 NTPCR CCN2 CAMK1 LAGE3 AGPAT2 SYTL1 IER3
EEF1D RPS21 KRT33B STARD10 GRHL3 ARC BLCAP SDC4 SLC52A1 APOBEC3B MYEOV MIEN1 ARPC1B APLP1 TMEM258 MUC12 GSDMD MFAP5 MAPKAPK3 VPS28 SPHK1 CMTM3 TM4SF19 CDC37 FOXD1
FAU FLYWCH1 MZT2B CCND3 AK1 EXOSC4 CSNK2B NOP10 SLAMF7 PIDD1 CUEDC1 FRMD6 CYB5R3 FUOM EBI3 BCL7C EI24 TRIP6 SLC48A1 RPS3 EPHA2

Decreased expression (131):
DHRS2, TPM1, MCM6, PIF1, MCM3, TMSB4X, RBM3, CDCA3, ID1, SERPINH1, AURKA, HDGF, HNRNPA2B1, HMGB2, ANXA2, HAPLN1, PGK1, KTN1, KRT75, MCM5, TGFB2, SLC12A7, CDC20, KIF20A, TRIM16,
TAFA5, C1orf174, HSPA1A, EDN2, LAMA5, BOD1, KNSTRN, HSD17B4, IGFBP5, ARHGAP11A, XPO1, CDK6, TROAP, ANXA10, SRSF3, DENND4B, RBM5, SCD, SAPCD2, CENPF, DUT, HNRNPD, IL6ST, BUB1, ENO1,
CANX, HNRNPDL, CNOT1, PSRC1, PTMA, BIRC5, DHX9, RHOA, NONO, HSP90AB1, USP39, MAGED1, CCDC85C, HNRNPR, SACK1D, KIF4A, ATAD2, TAF1D, PRDX1, PPP1CC, KRT10, DDIT4, ALCAM, EID1, CHCHD3,
DNAJC5, HDAC2, CDCA8, LRP6, KIF23, CCNB1, EDARADD, ERH, ZNF22, IMPA2, HNRNPA3, SDC2, TMEM106B, TMEM200C, FKBP9, FLOT1, UNG, MUC4, TLK2, ALG14, GINS2, CBX1, CFH, NACA, LUC7L,
USP22, HJURP, RBM39, SRSF2, CKAP5, NPEPPS, PHGDH, CALML4, RHOBTB3, NSA2, EMC9, YWHAZ, HNRNPF, ILF2, UBA6, SEPHS1, ALPP, YBX1, MKI67, ACTG1, ANP32A, GNAZ, EIF4G2, ZNF503, SPARC,
HNRNPA0, HBP1, LNP1, OSGIN2, RPL12, GLS2

Set: AE-14-NN26_1uM
Dose=1uM, Irinotecan, DNA Topoisomerase I Inhibitors targeting TOP1 (Novartis, 60838)
Link: https://pubchem.ncbi.nlm.nih.gov/compound/60838
